Silenced gene: NFKBIE
Species: Homo sapiens
Database: CM4AI KOLF21J CRISPRi Gene Perturbation Atlas, Harmonizome

Up-regulated genes (252):
TTLL2, ITGAV, OR11G2, SLCO1C1, MS4A3, SELPLG, RIN1, DQX1, MS4A12, TEX36, NKPD1, WDR41, ADGRG3, GBX1, ANKRD30A, KCNF1, TM4SF20, SLC17A7, DSPP, SMIM10, CPLX4, ASPA, CALHM4, TMPRSS11E, H2BC1,
VAX1, C22orf42, SLC28A2, PXT1, SEC14L2, GRID1, CST11, TMEM255A, GIP, SYT5, GOLGA8R, SPOCK2, TENT5D, SFRP4, ADGRD1, PARL, BSND, GLIPR1L2, PAQR6, ACADVL, SPAAR, C1QL2, PATE2, AADACL4, NMBR,
ENPP2, MGAM2, C12orf76, NHLRC4, ANXA1, CNTN6, ARR3, MAGEA2, DOK4, S100B, RNF113A, CATSPERQ, MBOAT4, SMPX, MAP3K19, LRG1, TRIM63, PIWIL2, PIKFYVE, HOMER1, CLDN34, ERCC4, CEACAM6, IRGM, GGACT,
HTR6, SFXN3, SPDEF, SVEP1, LPO, IER2, SPDYE2B, NAP1L1, AHR, IL7R, TLR5, MOBP, BANF2, CTH, TMEM52, ARRDC4, SPATA31C2, ZC2HC1B, GSTA1, C17orf107, CRYAA, BBS5, PLEKHS1, PRSS36, YAE1,
PRSS53, PITX3, SLC17A8, GPR35, DNAJC5B, RASAL3, IQCN, NAA30, PGAP3, RAD9B, SOST, SPATA4, SELE, TSLP, MUC20, HMBS, ANKS1A, CHRNG, NSUN6, C22orf31, ATP10B, TMEM235, STX11, NXPH3, NUDT4B,
GP2, ALDH3B2, TWIST1, OR52P1, ARHGAP40, EDN2, IFI27L2, NCR3, LILRB4, VSX1, DMRT1, TBC1D14, TMEM14A, UBTF, PLIN1, FAM110D, ALLC, HPR, KCNK4, OSBP2, PTK6, RAB44, H1-6, H4C12, C1QTNF9,
ARMCX5, TTI2, MDFI, NXPE1, ZSWIM2, TBP, PLIN4, GNA15, ENTPD8, TRAM1L1, SH2D6, ZBED1, TSHZ1, MGAT4D, HRH4, CALHM3, VHLL, TMEM272, ARMS2, RHBDL2, PTGS1, ZNF512B, TRPC5OS, HCRTR2, ELANE,
FLNC, AGBL4, NECTIN4, H4C15, MARCOL, USH1G, PLA2G2A, PDE7B, LOC128125816, CACNG4, GFM2, RDH8, SLC25A6, OC90, AGO2, AIP, EGLN3, FGF22, IL2RA, ITIH2, UBALD2, GTF2B, ADM5, MASP1, PLA1A,
INHBC, FGF4, C20orf204, TSPYL4, TM4SF18, YBX1, PKIB, CPHXL2, CFAP184, MR1, PABPN1L, C1S, MSANTD5, SLC35F4, FCGBP, C17orf113, CFAP65, DNAJC28, PLB1, MED8, CHRNA6, TIGAR, LY6G6C, OCSTAMP, TMEM88,
FKBP1C, HOXC4, TLR8, FAM240A, QRFP, POLR1D, BTBD16, APOOL, P2RX7, KRABD2, CCDC179, MAB21L3, PCDHGB5, CELA3A, ERICH6B, SMIM41, GNG8, FCMR, GABARAP, NRSN1, CFAP57, KRT79, GABRQ, ANGPT2, SAMD10,
SLC10A2, SEMA5B
